# CRCGN016_MCF10A.TP53.M_24H:E12

Organism: Homo sapiens
Source: Harmonizome dataset Carcinogenome Chemical Perturbation Carcinogenicity Signatures
Set type: small molecule perturbation
Association: gene-small molecule perturbation associations by differential expression of gene following small molecule perturbation
Measurement: gene expression by L1000 assay

phenyl-b-naphthylamine 11.16 um perturbation at 24 h in MCF10A.TP53.M (Carcinogenome)

Increased expression (10):
HBA1, FKBP14, GPER1, GATA2, MAMLD1, C2CD2, HBB, DDX10, BACE2, CENPE

Decreased expression (13):
- KIF20A (kinesin family member 20A)
- LAP3 (leucine aminopeptidase 3)
- MRPS2 (mitochondrial ribosomal protein S2)
- TUBB6 (tubulin beta 6 class V)
- COTL1 (coactosin like F-actin binding protein 1)
- PAEP (progestagen associated endometrial protein)
- HMG20B (high mobility group 20B)
- DCK (deoxycytidine kinase)
- KRT14 (keratin 14)
- KDM3A (lysine demethylase 3A)
- UBAC1 (UBA domain containing 1)
- HEBP1 (heme binding protein 1)
- ADH5 (alcohol dehydrogenase 5 (class III), chi polypeptide)
